# Indoxyl Sulfate Oxygen Cyp1B1 GSE132410 1

Organism: Homo sapiens
Source: Enrichr library RNAseq Automatic GEO Signatures Human
Set type: genes differentially expressed between conditions of a GEO RNA-seq study

Up-regulated or higher (250):
ABCB9, ABHD14B, AC129492.1, ACBD4, ACKR3, ACKR4, ACP2, ACVRL1, ADAMTS7, AHRR, AJM1, AJUBA, AKAP12, AL136097.1, AMPD3, ANPEP, AP2A2, APOL3, ARF5, ARSA, ATF5, B3GALT4, BBLN, BBS1, BIRC3,
BLOC1S1, BMERB1, BMX, BST1, C1QTNF6, C2CD4B, C8orf82, CASP1, CASTOR1, CCDC159, CCDC92, CCDC9B, CCR10, CD274, CDC42EP3, CDC42EP5, CEBPD, CECR7, CHST10, CLDN5, CLIP3, CMIP, CNTNAP1, COL3A1, CPQ,
CPT1C, CSK, CTSK, CTSO, CYP1A1, CYP1B1, DAPK3, DCAF5, DEDD, DEPP1, DHRS3, DHRS7, DPF3, DRP2, DTNA, DUSP22, DUSP8, DYNC1I1, EDC3, EFEMP2, EFNA1, EHD3, EIF3CL, EMC10, EVI5L,
EXOC3, F3, FABP4, FABP5, FABP5P7, FADS3, FAM43A, FBXL2, FBXO41, FOXF1, FRAS1, FSCN1, GADD45A, GALT, GFER, GLIS2, GLYCTK, GOLGA2P7, GPR146, GPR68, GPX7, GRIK5, GRINA, GUCY1A1, HELZ2,
HID1, HLA-B, HOXA9, HSD17B14, HSPA12B, HTR2B, HYI, ICAM1, IER3, IFIT3, IGFBP2, IGFBP4, IL18BP, IL1R1, IL32, IL4I1, IL4R, IRF1, ITGA11, ITGA7, IZUMO4, JAG2, JAK3, JUNB, JUP,
KCTD12, KIF19, LAP3, LEPR, LGALS9, LGR4, LIMD2, LRP5, LRRC32, LRRC43, MAFF, MAP1LC3A, MARCHF2, MB21D2, MDK, MEIS2, MOGS, MROH6, MRTFA, MUL1, MX1, MXD4, MYADM, NAGLU, NCOA7,
NECAP2, NFKB2, NFKBIZ, NIPAL2, NLRP2, NOS3, NPDC1, NRBP2, NTN4, NUAK1, NUDT4, OAS2, OPLAH, OSBPL5, PCTP, PDE3A, PDP1, PEX11A, PGGHG, PI4KAP1, PIEZO2, PLA2G4C, PNPLA2, POU2F2, PPIL2,
PRKAR1B, PRR29, PTGIR, RAB3D, RASA4, REC8, RELB, RNASE1, RND1, RNF207, ROBO4, RP11-231C18.3, RP11-552F3.12, RP5-1187M17.10, SAMD12, SAT1, SAV1, SELE, SERPINB9, SETBP1, SGSH, SHISA2, SLC16A4, SLC44A3, SLC7A7,
SOD2, SOX7, SP8, SPATA2L, SPINT2, SPNS2, SPRY2, SSH1, SYNGR2, SYNJ2, SYNPO, TACSTD2, TAPBP, TBC1D4, TBC1D8, TBXA2R, TCF7L1, TGFBR2, TIPARP, TMEM102, TMEM255B, TNFAIP1, TNFRSF11A, TNFRSF21, TNFRSF4,
TNFRSF6B, TRAF3IP2, TRAM2, TRO, TSHZ1, TSPAN4, ULK3, UNC13B, VAT1L, VGLL4, VIPR1, VPS9D1, WASHC1, WBP1, WDR45, WFS1, WTAPP1, WWC3, ZBTB45, ZBTB7B, ZDHHC14, ZFYVE28, ZNF20, ZNF579, ZNF862

Down-regulated or lower (250):
FIGNL1, AL365273.1, FKBP14, CIT, RBL1, DRAXIN, UGDH, MME, RP11-761N21.2, KIF15, GEN1, USP13, GPN3, PAICS, ANP32E, NOS1AP, FXYD6, SLC39A14, WDFY2, CDK1, NR2C2AP, GTF2H2B, CHAF1A, HELLS, CERS6,
FGF2, IDH3A, MND1, SNX5, PASK, TXLNG, KNSTRN, RNF168, SNAPC1, RTTN, SNRPEP4, RAPGEF4, XRCC2, NCAPD3, PCNA, G2E3, NSD2, CALCRL, DARS2, RP11-611O2.3, GMPS, TEX15, NAV3, PRKDC, ISCA1P1,
DHFR, NETO2, FAM111B, PI4K2B, PABIR2, CKAP2, FERP1, CISD2, RAD51, NUCKS1, BLM, MCUR1, MIS18A, PAPOLA, BRIP1, RPP30, KIF20B, PCDH9, IL17RB, DNMT1, LBR, CIP2A, EEF1AKMT2, CCNE2, TOPBP1,
CWC22, DDX11, RFWD3, EXO1, HSPD1, BLTP3B, FLVCR1, GNPNAT1, GGCT, E2F1, CKAP5, PLPP3, GOLT1B, MCM4, ADAMTS1, RGPD5, KNL1, ITGA2, TGIF2-RAB5IF, KIF21B, RFC1, BIRC5, ATAD2, C18orf54, NCAPG2,
TIMELESS, FLT1, RAB3B, HMGB1, GK, CENPU, MSH2, PPP1R12B, MCM6, SGTB, POLA1, MCM2, BRCA2, CAMK4, PPRC1, STIL, PARP2, AP000295.9, IPO7, TTK, BRCA1, DLGAP5, CHRNA5, EIF2AK3, MASTL,
CSE1L, CTD-2021K4.1, HAUS6, CENPI, WDR76, ACACA, CPAP, DEK, MCM3, POLD3, PIF1, RP5-1028K7.3, CTD-2116N17.1, ECT2, KIAA0586, UHRF1, LMNB1, SERPINE2, DDX21, NUCLEOLIN, WDHD1, RRM2, RMI1, SMC4, SMC1A,
CENPE, CUL4B, CHAF1B, EIF1AX, MIS18BP1, TMEM97, DDIAS, MSH6, PCDHB1, RP11-701H24.9, NFYB, NUP155, PCNT, CAD, MMS22L, NUP205, TAF5, NOL10, MAD2L1, CDCA2, CDK5RAP2, CENPF, HMGB2, DTL, MCM8,
ZNF367, MEX3A, NUP107, USP1, NUP50, NUP160, LTBP1, NUP58, MRE11, ATAD5, ASPM, SFMBT1, KNTC1, POLQ, FANCB, KIF14, FANCI, MDM2, CBS, CLSPN, H2AZ2, SPIN4, NASP, TFRC, KIF18A,
TFEC, OTOGL, CBLN2, CLCN5, PVRIG2P, MTAP, TTF2, TRMT10A, SET, STARD8, IPO5, PRR11, NEMP1, TMPO, MKI67, PRIM2, AC083899.3, MGP, LEO1, RAD18, MCM10, METTL8, FRMD3, CBX5, RMI2,
LMAN1, ARHGAP11A, NCAPG, ZNF625-ZNF20, TOP2A, EPRS1, SNRNP48, HNRNPR, ORC6, RCC1, ARHGAP20, SYNE3, CEP78, HDAC2, KPNB1, POLE, PLK4, CDC6, DEPDC1, CEP70, FEN1, XPO1, PRIM1, FANCD2, RAD21

Study: GSE132410
